# CRCGN012_HEPG2_24H:F12

Organism: Homo sapiens
Source: Harmonizome dataset Carcinogenome Chemical Perturbation Carcinogenicity Signatures
Set type: small molecule perturbation
Association: gene-small molecule perturbation associations by differential expression of gene following small molecule perturbation
Measurement: gene expression by L1000 assay

DMSO perturbation at 24 h in HEPG2 (Carcinogenome)

Increased expression (28):
PPARG, DYNLT3, MYLK, STIMATE, MAPKAPK5, P4HTM, ADRB2, SYNE2, C2CD2, INPP4B, NR1H2, UBQLN2, BACE2, CSK, NUDT9, SMARCD2, NOTCH1, MAMLD1, TIAM1, ABHD6, CNPY3, GPATCH8, PMM2, GATA3, ZNF589,
CYCS, ECD, CCNH

Decreased expression (26):
- IARS2 (isoleucyl-tRNA synthetase 2, mitochondrial)
- C2CD5 (C2 calcium dependent domain containing 5)
- CD320 (CD320 molecule)
- KDM3A (lysine demethylase 3A)
- PEG10 (paternally expressed 10)
- CCNB2 (cyclin B2)
- FHL2 (four and a half LIM domains 2)
- TARBP1 (tRNA guanosine 2 -O-methyltransferase TARBP1)
- CCDC86 (coiled-coil domain containing 86)
- TLE1 (TLE family member 1, transcriptional corepressor)
- FGFR4 (fibroblast growth factor receptor 4)
- GNAS (GNAS complex locus)
- HMGCS1 (3-hydroxy-3-methylglutaryl-CoA synthase 1)
- PRPF4 (pre-mRNA splicing tri-snRNP complex factor PRPF4)
- OXA1L (OXA1L mitochondrial inner membrane insertase)
- SSBP2 (single stranded DNA binding protein 2)
- DDIT4 (DNA damage inducible transcript 4)
- DERA (deoxyribose-phosphate aldolase)
- RBM15B (RNA binding motif protein 15B)
- HMG20B (high mobility group 20B)
- PCNA (proliferating cell nuclear antigen)
- STAT1 (signal transducer and activator of transcription 1)
- GLOD4 (glyoxalase domain containing 4)
- GDPD5 (glycerophosphodiester phosphodiesterase domain containing 5)
- CDC25B (cell division cycle 25B)
- VIM (vimentin)
